# USP8

Organism: Homo sapiens
Source: Harmonizome dataset CM4AI KOLF21J CRISPRi Gene Perturbation Atlas
Set type: gene perturbation
Association: gene-gene perturbation associations by differential expression of gene A following perturbation of gene B
Measurement: gene expression by RNA-seq

ubiquitin specific peptidase 8. This gene encodes a protein that belongs to the ubiquitin-specific processing protease family of proteins. The encoded protein is thought to regulate the morphology of the endosome by ubiquitination of proteins on this organelle and is involved in cargo sorting and membrane trafficking at the early endosome stage. This protein is required for the cell to enter the S phase of the cell cycle and also functions as a positive regulator in the Hedgehog signaling pathway in development. Pseudogenes of this gene are present on chromosomes 2 and 6. Alternate splicing results in multiple transcript variants. [provided by RefSeq, Sep 2013] (NCBI Entrez Gene Database, 9101)

Increased expression (261):
SEMA6D, CKMT2, SFN, CAPN13, PLRG1, FMO4, TNFAIP6, PLA2G10, DUT, ZNF169, HNRNPA1L2, PHETA1, TDRD5, RASA4B, CLSTN2, HPCAL1, DCDC1, FOXI3, FOXP2, SRCIN1, ZNF627, MYBPC2, NDST4, PITPNM3, OR2B6,
HES4, MUC1, MUC6, THAP6, SOX7, YES1, PAICS, SACK1A, RAB9B, EQTN, AGMAT, EGFL6, PPBP, TNFRSF6B, IGFL4, CFAP74, NME5, TPSD1, C3orf22, TDRD6, TDRD1, CD164L2, DPPA5, LCN10, LEFTY1,
PARP10, CRX, OR6A2, CRIP2, POSTN, NDUFA1, BRINP2, TMEM100, LRRC55, SLC15A5, TRIL, EPHX4, EPHX2, MANSC4, OLFM4, GPR20, MYCT1, FBXO9, REN, MCOLN3, DRC10, APOBEC3G, ACSL5, WDR64, NBPF14,
OR1C1, RDH5, BDKRB2, KCND1, BCO2, VSIG1, COL13A1, CCDC42, BEST1, AHNAK2, CARS1, CFAP144, STRIT1, TNS1-AS1, KIF1C-AS1, CCDC194, CPHXL, GARIN5B, GARIN1B, PHETA2, LARGE1, MYL11, HTD2, STYXL2, TMEM114,
GPR82, PGLYRP1, ARL5C, TMEM95, ACTL10, EFHB, SPSB1, SLC22A15, SYCP1, LTC4S, GPR3, PIGO, SRL, HIBCH, ABCC3, CACNA1G, PCDHB15, CELA2A, GRHPR, TOX, C1QTNF7, RUNX3, BBS10, PDE1A, TFEB,
TLR2, KCNAB1, UTP23, AKR1D1, ZBTB17, CRTC2, CYP46A1, FAM50B, CTAGE9, KRT222, RHOT1, TCIRG1, SSR3, MRAP, ALDH3B1, RANBP3L, SEC14L4, FOS, PCDH19, CCDC73, ADGRA2, PSMD4, APBA2, DUSP28, PCDHGB4,
CHST2, CCDC152, RND1, SEMG1, SRRM5, VILL, CLC, IGFBP3, RAD21L1, AMIGO1, THBD, LRRK2, CDPF1, LHX8, CDH20, HMGB3, MYLK3, WDR13, ZNF419, C11orf42, ADCY4, NKAIN3, SYT4, EVI2A, TRAPPC6A,
CTSS, CYP4X1, CFAP47, ILDR2, LRRC15, TBX1, ARHGEF37, KCNV1, SPEF1, MESP1, IGSF6, RIPPLY2, RWDD2B, SCNN1B, KLC4, RAD9A, ALDH1L1, PCGF1, EXOC5, TECTA, SGCE, FAM161B, CHTF8, NEFH, NLRP7,
HNRNPH2, ZNF563, WNT9A, BAMBI, MSANTD1, RAMP1, ANKRD45, RASIP1, COL15A1, COQ2, B3GNT3, PPP1R2, NAALAD2, SP8, MYL5, ABCA2, EVPL, PRDM12, PRDM1, DSCAM, PPP1R3D, SGSH, SLCO1C1, ACTR3C, JPH2,
DAND5, SLC7A7, LPAR6, KCNJ11, ITLN2, ANKRD31, PRKG1, TSPAN32, KPNA7, RASGEF1C, FUZ, ZNF534, C4orf33, AGBL4, OR2H2, SNTN, GPNMB, ADM5, S100A6, CHMP2A, SHOC2, RSBN1, ZNF319, PNMA3, DYRK1B,
TCF19, H2AC13, NUTM1, RNF128, ACTA1, TEP1, CREB5, CCT6B, BPNT2, LIG3, MCOLN2

Decreased expression (161):
CCDC28B, SBDS, MAFG, IFIT3, ATN1, PDGFD, IQANK1, CNPPD1, ARNT2, SH2D4A, HINT2, DCAF4, MEX3D, RIOX1, CDCA3, HEATR4, H2AC11, ARHGEF5, CRYBG3, SHOC1, RPRM, THY1, SERPINE3, ADAMTS4, OSBPL1A,
C1orf56, NUDT10, C17orf58, FBXO8, RUVBL2, FAM89A, SLCO1B1, MYL6B, LEFTY2, ELK3, CACNB1, ZNF550, ATF2, SUSD3, XKR9, M1AP, CCDC60, CASP7, UNC13B, ZNF155, NDRG2, ZNF586, TOE1, SPATA45, SPATA20,
TSPAN9, DPP7, BEND7, TUBGCP5, BMPR1B, GPR137, ITPRID2, DNAAF4, DIPK1A, TMEM268, FHIP2B, BCKDHA, PCK2, SRC, TAOK2, ZDHHC16, ESPL1, NUBPL, RBBP9, IL1RAPL2, DMPK, TAF6L, MTMR6, ZNF570, FAM162B,
INAFM2, UBXN6, MEIOC, TRHR, ZSCAN18, ULK1, HDAC2, SYNM, GHDC, KLHDC9, CCDC154, DACT1, SPTBN4, NMD3, PHOSPHO2, ZKSCAN2, ANKRD13C, WFDC3, LUC7L, RAB33A, SLC17A9, U2AF1L4, SAMSN1, MYO15B, NTN1,
SIGLEC10, CXADR, CAPZA2, DSC3, LIMCH1, APBB1, NIPAL2, SLC27A3, ABCA5, CTDSP1, SLIT1, TBL2, KAT2B, CEBPD, ZNF485, PCDHGA11, ADCY5, ARID5A, AARS2, SPAG1, CFAP58, CLN6, WDR27, CEP72, VPS9D1,
GABPB2, MAN2B2, PAPSS1, SOX9, ZNF747, CILP2, TBC1D24, GBGT1, ST8SIA2, TMC5, ATP8B4, TMEM109, UNC5D, ADAMTS9, SPR, PSMB9, SIDT2, EPHA8, ZNF592, FBXL16, ALG14, ZNF296, PEX10, DEPDC7, TROAP,
TMEM240, H2AC14, GOLT1A, ERVH48-1, PTPRN2, MROH8, SEMA3B, MRPL45, FBXO22, DYRK1A, METTL16
